Organism: Mus musculus
Source: Enrichr library RNAseq Automatic GEO Signatures Mouse
Set type: genes differentially expressed between conditions of a GEO RNA-seq study

Up-regulated or higher (250):
Abhd17a, Actg-ps1, Adamts10, Adcy3, Adgrb2, Aebp2, Agbl5, Agrn, Ajm1, Akp-ps1, Akp3, Ank, Aplp1, Arf3, Arl6ip4, Arrdc1, Asns, Ass1, Atf4, Atf6b, Atp1b3, Atp9a, B4galt2, B9d1, Bbln,
Bckdk, Bcl7c, Bex3, Bmp6, C1ql1, Cacnb3, Cars1, Cavin1, Cbs, Ccdc85b, Ccn5, Cdca3, Cdk2ap2, Cic, Cited4, Ckb, Cldn7, Cmip, Coasy, Col1a1, Col7a1, Col9a3, Coq10a, Csrp1, Ctxn1,
Cuta, Cxxc5, D930007J09Rik, Dbn1, Ddah2, Ddit4, Dhrs11, Dsp, Dvl1, Dyrk1b, Efna3, Ehbp1l1, Eml2, Eno3, Eps8l2, Errfi1, Erf, Fam171a2, Fasn, Fbxl15, Fbxo2, Fhl1, Fkbp2, Flna, Flot1,
Flywch2, Folr2, Foxf2, Foxo6, Foxp4, Foxq1, Fyn, G6pdx, Gm15544, GM17305, Gm28036, Gm5424, Gpr161, H1f0, H1f10, H3f3a, Hes7, Hnrnpa3, Hnrnpd, Hnrnpul2, Hsd17b8, Hsf1, Hsf4, Hspb7, Ier5l,
Ifi35, Ifrd1, Igfbp4, Igfbp7, Irf2bpl, Itpr3, Jund, Kif21b, Kif26a, Mafa, Krt18, Lamtor4, Tbx1, Lmo1, Lrfn4, Lsm4, Luc7l3, Lzts2, Macrod1, Maf1, Maff, Map1a, Marchf9, Marcksl1, Mark4,
Mars1, Marveld1, Maz, Mcam, Mcf2l, Mef2d, Metrn, Mettl26, Mettl9, Mff, Mlxipl, Mospd3, Mrc2, Mtch1, Mtdh, Mxd3, Mybl2, Myo10, NAT6, Ndufv1, Nherf2, Nlgn2, Nme3, Myc, Npr1,
Nrarp, Numbl, Obsl1, Ogdh, P4ha3, Pacsin3, Pafah1b3, Pappa2, Paqr4, Pced1a, Pck2, Pde2a, Pde8b, Pdlim7, Pfdn6, Pgghg, Piezo1, Pigq, Pim3, Pkmyt1, Plscr3, Pmepa1, Pold1, Ppp4c, Prrt2,
Psenen-ps, Ptdss2, Ptp4a1, Pxdn, Pycr1, Rab12, Rab26, Rabl6, Rbck1, Rgs2, Rhbdl1, Ring1, Rnasek, Rps2-ps10, Rtl8a, Runx3, S100a6, Sat1, Scara3, Sccpdh, Scd3, Scrn2, Serf2, Sgpp1, Sgsm3,
Sh3gl1, Sh3glb2, Shmt2, Slc25a10, Slc25a23, Slc33a2, Slc39a13, Slc4a2, Slc6a9, Slco3a1, Slco4a1, Smarcc2, Smoc1, Sned1, Sox12, Spata20, Srebf1, Ssbp3, Ssbp4, Ssna1, Taf15, Tcf3, Tcfl5, Thoc6, Timm13,
Tmem107, Tmem141, Tmsb4x, Tnnc1, Tnnt1, Tns2, Traf7, Trim41, Tsc22d1, Tsc22d3, Ulk1, Uqcrc2, Ush1c, Usp12, Vamp2, Vegfa, Vegfb, Wbp1, Wdr45, Wnt10b, Ybx2, Ypel3, Zfp580, Zfp598, Zfta

Down-regulated or lower (250):
Braf, Eif4g2, Aatf, Tsc1, Fndc3a, Tgfbr2, Ube2o, Gm37348, Psmd14, Efemp1, Trpc4ap, Uxs1, Mapk6, Lamc1, Ubash3b, GM15662, Ubr1, Plk2, Cyrib, Tubgcp5, Rapgef2, Csf1, Ppif, Alg1, Rars1,
Psmc4, Sec22b, Tpm3-rs7, Acly, Papola, Dicer1, Slc35b3, Sf3b2, Spryd3, Gm12807, Mapre1, Psmc1, Rrbp1, Gbf1, Hsp90aa1, Plaa, Mkln1, Itsn1, Api5, Map3k1, Ahctf1, Prpf3, Cibar1, Gnpda1, Psmd1,
Zbed6, Smc4, Sec11a, Erlin1, Igf1r, Atp2b1, Eya4, Txnl1, Ubr2, Ppp2r1b, Slc35f6, Psmd11, Chd7, Jag1, Nop58, Dkk1, Fryl, Ccdc63, Dync1h1, Prkaa1, Nrbp1, Nf1, Erlec1, P4ha1, Tnks2,
Serpinh1, Chd6, Entpd4, Jak1, Etf1, Rab22a, Gclm, Gm10110, Rere, Lpgat1, Gm8116, Anxa1, Atr, Dolpp1, Cse1l, Abcc5, Phtf2, Ints8, Ahnak, Eif2ak4, Xpo1, Gm3687, Fst, Map4k3, Usp7,
Rpl10, Drg1, Mrpl27, Safb, Nae1, Gm13835, Ino80, Bicc1, Ankrd52, Gcn1, Nrp1, Emc7, Rab6a, Gm9436, Lgr4, Gm9115, Dcaf7, Aldh18a1, Copa, Vcp-rs, Idh1, Atp6v0e, Kdelr2, Hmgcr, Ubap2l,
Gm7278, Dock10, Helz, Pomp, Ehd1, Dhx9, Impdh1, Ei24, Mycbp2, Slc11a2, Galnt7, Kpna3, Vim, Gm15604, Brwd3, Zfp622, Ptdss1, Nat10, Csde1, Gm18913, Mbnl1, Ptbp2, Zdhhc9, Mtch2, Morf4l1,
Hif1a, Nufip2, Cdc25a, Fam98a, Eif5b, Ift25, Abcc2, Gm6542, Psme4, Ppp3cb, Ywhah, Sqstm1, Sec24a, Psmc2, Chordc1, Usp24, Gm15784, Sec31a, Iqgap1, Thumpd1, Psmb2, Dpy19l1, Ubr5, Ptpn23, Rad23b,
P3h1, Tet3, Glyr1, Fam3c, Notch2, Ugcg, Kif1b, Btg2, Utrn, Morf4l2, Ascc3, Ptgfrn, Sf3a3, Hipk1, Atad2b, Supt6, Smg1, Fbn2, Rasa2, Eif3d, Trmt6, Arf4, Atad1, Mtcl2, Pspc1,
Ctr9, Ppp6r3, Myof, Cpne8, Tnpo1, Nfib, Sltm, Kmt2d, 2210017I01Rik, Bltp1, Naa25, Rlim, Hnrnpdl, Arid5b, Rbms1, Tomm34, Gm9625, Caprin1, Ppp4r3a, Ubr4, Anxa2, Slc35f5, Stt3a, Greb1l, Nf2,
Ddx56, Mtmr2, Ndel1, Cops2, Yif1a, Map2k4, Zfr, Adam10, Mtrex, Lasp1, Ddx39a, Trio, Arfgef1, Gm8750, Ccnk, Arcn1, Mbd6, Kmt2c, Sbno1, Lars2, Brix1, Phf8, Cpsf3, Top1, Ccdc47

Gene set: Tincr-Egfr Tyrosine Kinases Cascade GSE125330 1
Study: GSE125330
